Organism: Mus musculus
Source: Enrichr library RNAseq Automatic GEO Signatures Mouse
Set type: genes differentially expressed between conditions of a GEO RNA-seq study

Up-regulated or higher (250):
Wdr83os, Mgll, Gm7293, Jmjd8, Tecr, C2cd4c, Dhrs1, Myl12b, Cideb, Ppt2, Fuca2, Rpp40, Ctsa, Gm4202, Idh3b, Rps28, Mdh1, Adgrg1, Ldha, GM43796, Gm18180, Idh3g, Pisd, Csrp2, Frzb,
Aco1, Iscu, Msra, Susd2, Slc23a3, Ndufa12, Khk, Tmem116, Adh1, Rnaset2b, Ptrhd1, Hcfc1r1, Ppfibp2, H3f3a, Ei24, Sdhb, Coxfa4, Hexb, Cycs, Trappc9, Nsfl1c, Acsf3, Tspan3, Gm2830, Gm5510,
Ldhb, Gabarap, Sod3, Tmem176b, Capns1, Mrpl49, Eno1, Gnas, Rpl11, Cox7a2, GM20671, Rps12-ps9, Mlf2, Ebp, Mrpl48-ps, Pef1, Csnk2b, Aifm1, Tkfc, Taf6l, Tinag, C1qbp, Echs1, Sap18, Rad23a,
Psenen, AC245272.1, Grpel1, Slc5a10, Atp5mc1, Rpl37rt, Cenpv, Ddah1, Msrb1, Anpep, Zfp791, Atraid, Txn2, D2hgdh, Dao, Trim34b, Slc25a39, Mrpl21, Nit1, Ubb-ps, Dlst, Gm7666, Ubl5, Cbs, Psmd13,
Pgk1, Uba52, Rab38, Gm10193, Polr2k, Rpl28, Grip2, Slc25a5, Ndufaf3, Pm20d1, Ly6a, Gm7332, Haao, Man2b1, Snf8, Spcs1, Usp5, Gm2a, Rpl30, Cyb5a, Suclg1, Aqp4, Gm15039, Slc22a2, STRA13,
Atp5f1a, Mrpl44, Cyc1, Atp5pb, Mtch2, Ndufa9, Cs, Pianp, Rpl10a, Tpi1, Ndufs2, Rpl5, Bhmt2, Prdx1, Lrpap1, Hint2, Ube2r2, G6pc3, Tmbim6, Apool, S100a1, Smim24, Aldoa, Alg3, Uqcrb,
Pigq, Gm8624, Gm14494, Tmem150a, Atp5mc2, Cyp2j5, Notum, Rps15a-ps8, Ifi30, Tpmt, Sdha, Slc67a1, Syngr2, Polr2i, Lamtor2, Cox5a, Nherf4, Uqcrfs1, Got2, Yipf3, Srd5a2, Gm13772, Vil1, Tpp1, Ecsit,
Tm6sf2, Akr1a1, Rab5c, Dynlrb1, Grina, Snrpd3, Ndufa5, Gps1, Spic, U2af1, Kdelr1, Gm15427, Atp5po, Bsg, Serf2, Dad1, Fh1, Bphl, Tcn2, Ggact, Slc16a2, Wbp2, Glmp, Tufm, Pepd,
Gm7329, Pdzd11, Fbp1, Lonp1, Fah, Defb29, Gm6206, Bdh2, Txn1, Rnf5, Banf1, Gm7809, Snx31, Uqcrc1, Tmem176a, Plbd2, Gm4045, Lrrc51, Dmgdh, Psmb2, Aldob, Bckdha, Nnt, Gm8797, Acsm1,
Trpm2, Sdhc, Cib1, Pomt1, Gm16439, Nit2, Gm4374, Prkaca, Gm5822, Sqor, Ndufv2, Crym, Shmt2, Gm13394, Gstm1, Rpl27, Yif1a, Nme1, Dpp7, Cfl1, Emp1, Slc22a6, Calml4, Tmem147, Gm5148

Down-regulated or lower (250):
Slco4c1, Utrn, Gvin4, Plce1, Zfp839, Sema3a, Sipa1l3, Setd1b, Irag1, Kank2, Snx12, Peg3, Hoxc8, Spen, Nbeal1, Tspan18, Dcbld2, Trim12a, Traf5, Mysm1, Zfp641, F2r, Ahnak, Dock6, Iqgap2,
Ntrk3, Brwd1, Cd2ap, Sdk2, Tnrc6c, Vps37a, Ndst4, Pisd-ps2, Gm45234, Cacna1e, Gm37515, Cntn1, Fnbp1, Man1c1, Dcaf17, Fam199x, Notch3, Fblim1, Stard9, Mga, Xrcc3, Rimbp2, Fsd1l, Cyp1b1, Mob3c,
Epha5, Rcan2, Shank1, Rab8b, Ttc39b, Ptpn18, Thsd7a, Tmem245, Gm9938, Dvl3, Rbms3, Vmn2r55, Plcb4, Tmem47, Adamtsl1, Unc13b, Arfgef3, Gm18451, Kmt2a, Hnrnpr, Gm14391, Slco2b1, Gm10288, Kcnh7, Zfp37,
Efcab14, Zfp704, Rtn2, Bicd1, Macf1, Axl, Cenpc1, Myo9a, Col6a1, Cacna1c, G2e3, Fyco1, Sim1, Ubn2, Plekhb1, Mrgpre, Dnal1, Zfp182, Epas1, GM17555, Fhip2b, Dhdh, Fyb1, Cspg5, Fat4,
Klf7, Nfat5, Sike1, Slfn5, Fbxl18, Mdm2, 1700109H08Rik, Ceacam2, Pkd1, Adamts2, Rai1, Zfp329, Rnf150, Pou2f2, Spon1, Fanci, Atf7, Epb41l2, Shisa3, Bgn, Lpp, Zfhx3, Alms1, Camkk2, C7,
Pclo, Lepr, Sned1, Gvin3, Kirrel1, Myo7a, 9930111J21Rik2, Zfp950, Tarm1, Abi2, Medag, Pnisr, Gm43960, Triobp, Cplane1, 2610005L07Rik, Adamts14, Tshz2, Dock10, Eif2ak2, Ly6g6c, Sh3pxd2a, Itgb2l, Carf, Bace1,
Hspb7, Sh3bgrl, Slc9b2, Gm9821, Prrc2b, Terf2ip, Nab1, Ppp1r12b, Fstl1, Pdgfra, Prickle2, Dmd, Zbtb34, Csf2ra, Ddr2, Gpc6, Ago3, Cacna2d1, Slc25a27, Hoxd11, GM21750, Amn1, Slc31a2, Nav1, Zbtb37,
Ino80d, Cacna1g, Rsf1, Nkap, Cbl, Rgs5, Kmt2d, Pde3a, Cped1, Smg1, Bmpr2, Csnk1e, Gm6211, Ccdc88a, Art4, Gm42669, Pi15, Stox2, Zfp865, Ptar1, Vps33b, Gm43498, Gm15899, Celf2, Psd3,
Msrb3, Nr4a2, Elovl6, Setd7, Ston1, Pik3c2a, Vps13c, Polk, Chd7, Gm10108, Rbm4b, Hook3, P4ha3, Ppp1r9a, Col6a2, Scn7a, Prrx1, A430033K04Rik, Olfml3, Thg1l, Spaca6, Fam229b, Rfx3, Rev3l, Tbc1d24,
Itpripl2, Iws1, Pros1, Slfn9, Dst, Snapc3, Pura, Chst2, Man2a2, Stx1b, Ripor3, Ankrd39, Gabpb2, Srek1, Gm17132, Gm13340, Brwd3, Amotl1, C1s1, Gm3052, Bicra, Apob, Lrp1, Plekhg2, Speg

Gene set: Clock-Dependent Topology Circadian Behavior GSE101423 1
Study: GSE101423
